Organism: Homo sapiens
Source: Enrichr library LINCS L1000 Chem Pert Consensus Sigs
Set type: genes differentially expressed after treatment with a drug or compound
Resource: https://maayanlab.cloud/sigcom-lincs/#/Download

Up-regulated or higher (247):
ABCG2, ACTA1, ADAM28, ADGRG2, ADH5, AFP, AGT, AHNAK2, AK4, ANXA6, AOC1, AP3S1, APOC2, ARPC3, ASRGL1, ATF3, BAMBI, BCHE, BICD1, BPHL, C3, CALB1, CASP3, CCL20, CCL21,
CCNG1, CD14, CDH1, CDH2, CDH6, CENPU, CES1, CETN2, CFB, CFI, CHCHD2, CHL1, CHN2, CKS2, CLDN10, CLEC11A, CLU, COBL, COL9A3, CP, CRIP1, CRIPT, CRYAB, CRYL1, CTDSPL,
CTNNB1, CTSH, CX3CR1, CXCL12, CXCL8, CYP2J2, DAAM1, DAPK1, DDIT4, DEFB1, DEPTOR, DHCR24, DHFR, DHRS9, DNM1L, DOK5, DPYSL2, DRC9, EBP, EIF3F, EIF4E2, EIF5, ELF3, ELOVL2, EPHX1,
ERP29, F8, FCGR2A, FGFR4, FGG, FKBP9, FNTA, FOS, FTH1, GAS1, GAS7, GGH, GLDC, GOLGA7, GPM6A, GPRC5B, GPX1, GPX3, GRAMD1C, GSTZ1, HAL, HAT1, HERPUD1, HIGD1A, HMGB2,
HMGCS1, HP, HS3ST1, HTRA1, ICAM2, ID4, IFT20, IFT25, IFT52, IGFBP5, ITM2A, JPT1, KHDRBS3, KIF1A, KLF6, KLK6, KRT23, LAMC2, LDB2, LMO2, LRRC17, LSM5, LYPD1, LYPLA1, MAD2L1,
MAFB, MAL, MAPT, MARCKS, MATN2, MEF2C, MEIS1, MKNK2, MLF1, MSLN, MSMO1, MUC1, MUC16, MYH10, NAMPT, NDRG1, NMI, NNMT, NREP, NRN1, NSG1, NUSAP1, ORC4, PALMD, PCLAF,
PECR, PELI1, PENK, PEX2, PGAM1, PIPOX, PLEKHF2, PLSCR1, PMAIP1, PNMA2, PODXL, POLR2G, PPL, PPP1CA, PRKCH, PRL, PRUNE2, PSMD10, PTN, PTX3, PXMP2, RANBP9, RBBP4, RBKS, RCBTB2,
RCN1, RESF1, RIDA, RIPK4, RPA3, RTN3, S100A2, S100A7, S100B, SCN3A, SCNN1A, SELENOP, SEMA3A, SERPINB2, SERPINF1, SERPINH1, SFXN3, SH3BGR, SHQ1, SINHCAF, SIRT3, SKP1, SLC1A1, SLC25A46, SLN,
SLPI, SNRNP25, SPARC, SPATS2L, SQLE, SRPX, ST18, STAU2, STUB1, SULT1A1, SULT1A2, SYNDIG1, TACSTD2, TDO2, TF, TFPI, THOC7, TMEM41B, TMEM50B, TMOD1, TMT1A, TNFRSF10B, TNFSF10, TNNT1, TOX,
TPM4, TRAM1, TRAPPC3, TREM1, TRIM29, TSPAN8, TTN, TUBA1A, TUBB2A, TUBB2B, TYMS, TYRP1, UBL5, VAT1, VEGFA, VOPP1, WT1, YPEL5, YWHAZ, ZBTB10, ZFPM2, ZNF423

Down-regulated or lower (245):
GSN, MID1IP1, CYP1B1, PLA2G4A, KANK1, FZD2, CXCL1, IL27RA, TENT5A, TGFBI, IDO1, FOXE1, RUNX3, TNFAIP6, PSG5, TMEM158, SDC2, LTB, MAP3K5, MBOAT7, SCUBE2, BCAS4, MSMB, SLC6A8, RFNG,
PDE2A, REG1A, PDE8B, KIF5B, XYLT1, ARNT2, NOTCH2, SERPINB9, MAP7, POLR2I, PAPSS2, P2RY14, PPP2R5E, GATAD2A, GZMA, EXT1, HGS, SERPINB4, OSR2, SLC5A6, SLCO4A1, PDK4, SOAT1, SBF1, FBXL14,
QDPR, ADIRF, CPM, SOCS2, IFRD2, LSP1, ATP6V1D, CXCL9, CXCL10, NBPF10, MUC2, CCN3, EPB41L4B, RETREG1, TSPYL5, ABCC5, CXCL11, COL15A1, CA2, PAK1, CIAO3, IL1R2, CXCL14, PDGFRA, IL13RA2,
POLG2, MYOF, TTC39A, SLC35D1, DDX3X, COMP, CXCL5, KIF16B, DCSTAMP, RPP38, PLA2G7, IL1R1, LSG1, QPCT, EXOC3, TMEM204, CREM, GLS, OLFM4, PDE8A, TENT4A, CCL11, KLC2, GPR171, FKBP4,
PTER, STX3, CLEC4A, ETNK1, MME, MCOLN1, CUX1, LDOC1, PRPF4, MFAP5, UCP2, ADIPOR2, PALLD, PILRB, VAMP1, IARS2, HDGF, FABP4, ALDH1A1, TMEM147, IL7R, EDRF1, COL4A2, PBXIP1, PMP22,
ATP8A1, GREM1, TMEM268, SLC31A2, IKZF1, MYLK, HSPA2, SLAMF7, TFF1, DIXDC1, CSF2RB, CRABP2, CXCL6, SLC39A14, RGS5, ZHX2, NFATC3, DNAJA3, KRAS, METRN, ABHD3, AMIGO2, NTRK2, CD40, RAP1GAP2,
DAP, RFTN1, MAGEA4, CCL2, TGFB1, BMP7, ARHGDIA, ZCCHC2, PLEK2, CYP27B1, ACADVL, SLC38A1, FBP1, NRIP1, PNPLA6, FLVCR2, PRAME, PHACTR2, CCDC86, ABLIM1, XK, HOXB7, PIEZO1, TAX1BP3, FGD6,
CCL8, FOXO1, CAMKK2, PNKP, GLG1, SLC4A2, TPD52L1, A2M, AOX1, COL6A2, CAMP, VPREB3, CCR5, SORL1, GSTT1, DUOX2, PAX5, CD38, SOCS1, SMAD7, PLCL2, TBX3, TESK1, SDHA, TMEM123,
GATA2, RTN2, MAN2C1, MGLL, STK38, ATF7IP, GALC, SPEN, HOXC10, AKAP1, PAX6, MMP9, CCN2, SPHK1, DYNC1LI2, SPOCK1, MAGEA3, HK2, MED1, IKBKE, MMP12, PPARG, CD96, PGF, EEF1A2,
PLPP3, ALCAM, JCHAIN, SEMA3C, MMP3, HMG20B, TRIB3, SPP1, PDGFD, CDCA4, CAMSAP2, SLAMF8, BRD4, SMARCC2, SH3BGRL, REG3A, EPB41L3, EFHD2, CCR2, WDR13

Gene set: Glycitein
